Organism: Homo sapiens
Source: Harmonizome dataset Tahoe Therapeutics Tahoe 100M Perturbation Atlas
Set type: drug perturbation
Association: gene-drug perturbation associations by differential expression of gene following drug perturbation
Measurement: gene expression by RNA-seq

Increased expression (100):
- SAMD4A (sterile alpha motif domain containing 4A)
- FNDC3B (fibronectin type III domain containing 3B)
- MT2A (metallothionein 2A)
- ERO1A (endoplasmic reticulum oxidoreductase 1 alpha)
- ITGA2 (integrin subunit alpha 2)
- SMAD3 (SMAD family member 3)
- LAMC2 (laminin subunit gamma 2)
- RAD51B (RAD51 paralog B)
- EFNA5 (ephrin A5)
- ASPH (aspartate beta-hydroxylase)
- CP (ceruloplasmin)
- SPTBN1 (spectrin beta, non-erythrocytic 1)
- ARHGAP26 (Rho GTPase activating protein 26)
- MYH9 (myosin heavy chain 9)
- MAML2 (mastermind like transcriptional coactivator 2)
- PITPNC1 (phosphatidylinositol transfer protein cytoplasmic 1)
- DOCK5 (dedicator of cytokinesis 5)
- ADAM28 (ADAM metallopeptidase domain 28)
- RNF213 (ring finger protein 213)
- TMSB4X (thymosin beta 4 X-linked)
- APOL1 (apolipoprotein L1)
- BACE2 (beta-secretase 2)
- HIF1A (hypoxia inducible factor 1 subunit alpha)
- AHNAK (AHNAK nucleoprotein)
- LPP (LIM domain containing preferred translocation partner in lipoma)
- GBE1 (1,4-alpha-glucan branching enzyme 1)
- AGAP1 (ArfGAP with GTPase domain, ankyrin repeat and PH domain 1)
- CAMK1D (calcium/calmodulin dependent protein kinase ID)
- EGFR (epidermal growth factor receptor)
- IRAK3 (interleukin 1 receptor associated kinase 3)
- APP (amyloid beta precursor protein)
- CTNNA1 (catenin alpha 1)
- ZBTB20 (zinc finger and BTB domain containing 20)
- HSPA5 (heat shock protein family A (Hsp70) member 5)
- KIAA1217 (KIAA1217)
- SEPTIN9 (septin 9)
- MMP7 (matrix metallopeptidase 7)
- LAMB3 (laminin subunit beta 3)
- PLEC (plectin)
- DCBLD2 (discoidin, CUB and LCCL domain containing 2)
- WWTR1 (WW domain containing transcription regulator 1)
- PARP14 (poly(ADP-ribose) polymerase family member 14)
- TBC1D22A (TBC1 domain family member 22A)
- ITGA6 (integrin subunit alpha 6)
- IMMP2L (inner mitochondrial membrane peptidase subunit 2)
- TFPI (tissue factor pathway inhibitor)
- ANXA4 (annexin A4)
- SH3KBP1 (SH3 domain containing kinase binding protein 1)
- TPT1 (tumor protein, translationally-controlled 1)
- PDE4D (phosphodiesterase 4D)
- TGM2 (transglutaminase 2)
- BZW1 (basic leucine zipper and W2 domains 1)
- NRG3 (neuregulin 3)
- ATP1B1 (ATPase Na+/K+ transporting subunit beta 1)
- ATXN1 (ataxin 1)
- PLAT (plasminogen activator, tissue type)
- PARD3 (par-3 family cell polarity regulator)
- PTPN14 (protein tyrosine phosphatase non-receptor type 14)
- STAT3 (signal transducer and activator of transcription 3)
- USP34 (ubiquitin specific peptidase 34)
- ZMYND8 (zinc finger MYND-type containing 8)
- PRELID2 (PRELI domain containing 2)
- STAT1 (signal transducer and activator of transcription 1)
- NRIP1 (nuclear receptor interacting protein 1)
- TOP2A (DNA topoisomerase II alpha)
- CMIP (c-Maf inducing protein)
- LIMCH1 (LIM and calponin homology domains 1)
- SPATS2L (spermatogenesis associated serine rich 2 like)
- CDCP1 (CUB domain containing protein 1)
- TMC5 (transmembrane channel like 5)
- COXFA4L3 (cytochrome c oxidase associated subunit FA4L3)
- DHRS3 (dehydrogenase/reductase 3)
- MYOF (myoferlin)
- KTN1 (kinectin 1)
- NUMB (NUMB endocytic adaptor protein)
- HIVEP3 (HIVEP zinc finger 3)
- GALNT2 (polypeptide N-acetylgalactosaminyltransferase 2)
- ECE1 (endothelin converting enzyme 1)
- ST8SIA6 (ST8 alpha-N-acetyl-neuraminide alpha-2,8-sialyltransferase 6)
- RNF19A (ring finger protein 19A, RBR E3 ubiquitin protein ligase)
- LCN2 (lipocalin 2)
- MACF1 (microtubule actin crosslinking factor 1)
- EXOC4 (exocyst complex component 4)
- RPS8 (ribosomal protein S8)
- TRIO (trio Rho guanine nucleotide exchange factor)
- RPL19 (ribosomal protein L19)
- MAP4K4 (mitogen-activated protein kinase kinase kinase kinase 4)
- CAPN2 (calpain 2)
- ZMIZ1 (zinc finger MIZ-type containing 1)
- MT1E (metallothionein 1E)
- NRP1 (neuropilin 1)
- AFAP1 (actin filament associated protein 1)
- APLP2 (amyloid beta precursor like protein 2)
- BCAS3 (BCAS3 microtubule associated cell migration factor)
- TANC2 (tetratricopeptide repeat, ankyrin repeat and coiled-coil containing 2)
- BBX (BBX high mobility group box domain containing)
- BPTF (bromodomain PHD finger transcription factor)
- PDIA4 (protein disulfide isomerase family A member 4)
- OSMR (oncostatin M receptor)
- BCAR3 (BCAR3 adaptor protein, NSP family member)

Decreased expression (100):
- TMSB10 (thymosin beta 10)
- TSC22D2 (TSC22 domain family member 2)
- FTH1 (ferritin heavy chain 1)
- GAPDH (glyceraldehyde-3-phosphate dehydrogenase)
- SPAG9 (sperm associated antigen 9)
- IGFBP3 (insulin like growth factor binding protein 3)
- HLA-A (major histocompatibility complex, class I, A)
- CXCL8 (C-X-C motif chemokine ligand 8)
- RBPJ (recombination signal binding protein for immunoglobulin kappa J region)
- HNRNPC (heterogeneous nuclear ribonucleoprotein C)
- NDRG1 (N-myc downstream regulated 1)
- EIF1 (eukaryotic translation initiation factor 1)
- ABL2 (ABL proto-oncogene 2, non-receptor tyrosine kinase)
- P4HB (prolyl 4-hydroxylase subunit beta)
- PTMA (prothymosin alpha)
- HMGA1 (high mobility group AT-hook 1)
- F3 (coagulation factor III, tissue factor)
- RBM39 (RNA binding motif protein 39)
- POTEF (POTE ankyrin domain family member F)
- RAB7A (RAB7A, member RAS oncogene family)
- SLC2A1 (solute carrier family 2 member 1)
- KMT2E (lysine methyltransferase 2E (inactive))
- RCOR1 (REST corepressor 1)
- CCNL1 (cyclin L1)
- S100A6 (S100 calcium binding protein A6)
- UBC (ubiquitin C)
- PNPLA8 (patatin like domain 8, phospholipase A2)
- LDHA (lactate dehydrogenase A)
- HELZ (helicase with zinc finger)
- PCBP2 (poly(rC) binding protein 2)
- FXR1 (FMR1 autosomal homolog 1)
- TFG (trafficking from ER to golgi regulator)
- TINAGL1 (tubulointerstitial nephritis antigen like 1)
- DHX15 (DEAH-box helicase 15)
- KDM5B (lysine demethylase 5B)
- SCD (stearoyl-CoA desaturase)
- DYRK1A (dual specificity tyrosine phosphorylation regulated kinase 1A)
- ACTG1 (actin gamma 1)
- FTL (ferritin light chain)
- TJP1 (tight junction protein 1)
- NPTN (neuroplastin)
- MAP1LC3B (microtubule associated protein 1 light chain 3 beta)
- FHIP1A (FHF complex subunit HOOK interacting protein 1A)
- CLDN4 (claudin 4)
- PAPOLA (poly(A) polymerase alpha)
- KDM2A (lysine demethylase 2A)
- GLS2 (glutaminase 2)
- EGR1 (early growth response 1)
- ARL5B (ARF like GTPase 5B)
- RAB1A (RAB1A, member RAS oncogene family)
- NUP58 (nucleoporin 58)
- BTAF1 (B-TFIID TATA-box binding protein associated factor 1)
- LOC102724023 (glutamine amidotransferase class 1 domain containing 3B)
- BLZF1 (basic leucine zipper nuclear factor 1)
- TNFRSF6B (TNF receptor superfamily member 6b)
- GPCPD1 (glycerophosphocholine phosphodiesterase 1)
- IFI27 (interferon alpha inducible protein 27)
- MCU (mitochondrial calcium uniporter)
- JUP (junction plakoglobin)
- MCTP1 (multiple C2 and transmembrane domain containing 1)
- WASF2 (WASP family member 2)
- PLAU (plasminogen activator, urokinase)
- ANKHD1 (ankyrin repeat and KH domain containing 1)
- CNOT1 (CCR4-NOT transcription complex subunit 1)
- ADAM9 (ADAM metallopeptidase domain 9)
- HSP90B1 (heat shock protein 90 beta family member 1)
- CDC73 (cell division cycle 73)
- TAGLN2 (transgelin 2)
- MUC1 (mucin 1, cell surface associated)
- IFRD1 (interferon related developmental regulator 1)
- SEC23A (SEC23 homolog A, COPII component)
- WSB1 (WD repeat and SOCS box containing 1)
- HSPG2 (heparan sulfate proteoglycan 2)
- ABI1 (abl interactor 1)
- FGFR1 (fibroblast growth factor receptor 1)
- LMO7 (LIM domain 7)
- NOP58 (NOP58 ribonucleoprotein)
- CD74 (CD74 molecule)
- FOS (Fos proto-oncogene, AP-1 transcription factor subunit)
- PUM2 (pumilio RNA binding family member 2)
- SGMS2 (sphingomyelin synthase 2)
- GFPT1 (glutamine--fructose-6-phosphate transaminase 1)
- CRABP2 (cellular retinoic acid binding protein 2)
- UBE2D1 (ubiquitin conjugating enzyme E2 D1)
- ARIH1 (ariadne RBR E3 ubiquitin protein ligase 1)
- SIK3 (SIK family kinase 3)
- PDPK1 (3-phosphoinositide dependent protein kinase 1)
- TUFT1 (tuftelin 1)
- RAP2B (RAP2B, member of RAS oncogene family)
- CLIP4 (CAP-Gly domain containing linker protein family member 4)
- ZFP36L1 (ZFP36 like 1 zinc finger CCCH-type)
- ZNF292 (zinc finger protein 292)
- BRD2 (bromodomain containing 2)
- RLF (RLF zinc finger)
- PPDPF (pancreatic progenitor cell differentiation and proliferation factor)
- SEC24A (SEC24 homolog A, COPII component)
- GSK3B (glycogen synthase kinase 3 beta)
- RNASEH2A (ribonuclease H2 subunit A)
- ZNF207 (zinc finger protein 207)
- SREK1 (splicing regulatory glutamic acid and lysine rich protein 1)

Gene set: Lidocaine (hydrochloride)_CFPAC-1
Lidocaine (hydrochloride) perturbation in CFPAC-1 cell line (Tahoe Therapeutics)
